# BRD-K09854848_-666_MCF7_6.0_h_10.0_um

Organism: Homo sapiens
Source: Harmonizome dataset LINCS L1000 CMAP Signatures of Differentially Expressed Genes for Small Molecules
Set type: small molecule perturbation
Association: gene-small molecule associations by differential expression of gene following small molecule perturbation
Measurement: gene expression by L1000 assay

Increased expression (142):
1060P11.3 ADM AKR1C1 AKR1C2 AKR1C3 ALDH1A1 APPBP2 ATF3 ATF4 AZU1 BRD4 BTG2 CCNL1 CD200 CD44 CDKN1A CEACAM7 CENPU CES1 CITED2 CLDN10 CLU CNOT4 CP CREB3L2
CRISP3 CTSG CXCL8 DDIT3 DDIT4 DLX2 DNAJA1 DNAJB1 DNAJB6 DUSP1 DUSP2 DUSP5 EGR1 EGR2 ELANE EPHX1 EPRS1 EZR FOS FOSB FOSL1 G6PD GADD45A GADD45B GARS1
GPNMB GULP1 GUSBP11 H1-2 H2BC12 H2BC12L H2BC21 H2BC5 H2BC6 H2BC7 H2BC8 H2BC9 HERPUD1 HMOX1 HSPA1A HSPA6 HSPH1 ID2 IER5 IFRD1 IGFBP7 IGHD IGHM IGKC IGKV1-5
IGKV4-1 IGL IGLJ3 IGLV2-23 IL1R2 JCHAIN JMJD6 JUN JUNB JUND KCTD5 KDM3A KLF4 LCN2 LOC100505650 LTF MAFF MEF2C MLF1 MPO MS4A3 MSLN MSX1 MT1F MT1M
MT1X MUC5B MYO10 NAMPT NR4A1 NR4A2 ODC1 PCSK1 PIR PMAIP1 POPDC3 PPP1R15A PRUNE2 RGCC RGS1 RGS2 RRAD RSRC2 RUNX3 S100P SCG5 SERTAD2 SIK1 SLC2A3 SLC7A11
SMOX SRGN STAR TCF4 TDO2 TGFBI TIPARP TLE4 TMEM158 TMEM255A TRIB3 TXNL4B TXNRD1 UBE3C WARS1 ZBTB35 ZFP36

Decreased expression (86):
- SEMA3C (semaphorin 3C)
- GFRA1 (GDNF family receptor alpha 1)
- NPY1R (neuropeptide Y receptor Y1)
- PTGES (prostaglandin E synthase)
- DCK (deoxycytidine kinase)
- ABCD3 (ATP binding cassette subfamily D member 3)
- KRT15 (keratin 15)
- MUC1 (mucin 1, cell surface associated)
- FBN2 (fibrillin 2)
- DCPH1 (damage control phosphatase 1)
- BAMBI (BMP and activin membrane bound inhibitor)
- DST (dystonin)
- NFKBIA (NFKB inhibitor alpha)
- NPR3 (natriuretic peptide receptor 3)
- NREP (neuronal regeneration related protein)
- HPGD (15-hydroxyprostaglandin dehydrogenase)
- GATA3 (GATA binding protein 3)
- AREG (amphiregulin)
- IFIT1 (interferon induced protein with tetratricopeptide repeats 1)
- SCUBE2 (signal peptide, CUB domain and EGF like domain containing 2)
- CCNG2 (cyclin G2)
- TACSTD2 (tumor associated calcium signal transducer 2)
- TFPI (tissue factor pathway inhibitor)
- TMEM106C (transmembrane protein 106C)
- MMD (monocyte to macrophage differentiation associated)
- CCNA2 (cyclin A2)
- RAB25 (RAB25, member RAS oncogene family)
- IFIT5 (interferon induced protein with tetratricopeptide repeats 5)
- ALDH3A2 (aldehyde dehydrogenase 3 family member A2)
- TYRP1 (tyrosinase related protein 1)
- SCGB2A2 (secretoglobin family 2A member 2)
- KHDC4 (KH domain containing 4, pre-mRNA splicing factor)
- SEPTIN9 (septin 9)
- POSTN (periostin)
- NDUFC1 (NADH:ubiquinone oxidoreductase subunit C1)
- ACKR3 (atypical chemokine receptor 3)
- PGAP1 (post-GPI attachment to proteins inositol deacylase 1)
- MRPS16 (mitochondrial ribosomal protein S16)
- IMP3 (IMP U3 small nucleolar ribonucleoprotein 3)
- ITGAV (integrin subunit alpha V)
- TBC1D9 (TBC1 domain family member 9)
- TMEM223 (transmembrane protein 223)
- NRIP1 (nuclear receptor interacting protein 1)
- TIMM8B (translocase of inner mitochondrial membrane 8 homolog B)
- B3GNT1
- CILP (cartilage intermediate layer protein)
- RASGRP1 (RAS guanyl releasing protein 1)
- MRPL57 (mitochondrial ribosomal protein L57)
- APP (amyloid beta precursor protein)
- LGALS1 (galectin 1)
- TRPS1 (transcriptional repressor GATA binding 1)
- TNFAIP6 (TNF alpha induced protein 6)
- PTGER3 (prostaglandin E receptor 3)
- TFAP2B (transcription factor AP-2 beta)
- ADD3 (adducin 3)
- TIMP3 (TIMP metallopeptidase inhibitor 3)
- PRDX3 (peroxiredoxin 3)
- GPSM2 (G protein signaling modulator 2)
- KRT14 (keratin 14)
- PI3 (peptidase inhibitor 3)
- IL1RN (interleukin 1 receptor antagonist)
- KRT17 (keratin 17)
- DSP (desmoplakin)
- SOX4 (SRY-box transcription factor 4)
- SLC39A6 (solute carrier family 39 member 6)
- NFIB (nuclear factor I B)
- ESR1 (estrogen receptor 1)
- GINS1 (GINS complex subunit 1)
- CXCL14 (C-X-C motif chemokine ligand 14)
- PALLD (palladin, cytoskeletal associated protein)
- THBS1 (thrombospondin 1)
- UQCRFS1 (ubiquinol-cytochrome c reductase, Rieske iron-sulfur polypeptide 1)
- ABAT (4-aminobutyrate aminotransferase)
- TGFBR3 (transforming growth factor beta receptor 3)
- CD58 (CD58 molecule)
- GALNT6 (polypeptide N-acetylgalactosaminyltransferase 6)
- TRAK2 (trafficking kinesin protein 2)
- PSRC1 (proline and serine rich coiled-coil 1)
- CA12 (carbonic anhydrase 12)
- MREG (melanoregulin)
- SORL1 (sortilin related receptor 1)
- KCNK1 (potassium two pore domain channel subfamily K member 1)
- FABP4 (fatty acid binding protein 4)
- VCAN (versican)
- ERBB4 (erb-b2 receptor tyrosine kinase 4)
- MAPT (microtubule associated protein tau)
